Gene list: CRCGN014_HEPG2_24H:D05
Species: Homo sapiens
Database: Harmonizome dataset Carcinogenome Chemical Perturbation Carcinogenicity Signatures
Description: pentachlorophenol 39.4 um perturbation at 24 h in HEPG2 (Carcinogenome)
Set type: small molecule perturbation
Association: gene-small molecule perturbation associations by differential expression of gene following small molecule perturbation
Measurement: gene expression by L1000 assay

Increased expression (171):
RELB, HERC6, TIMP2, INPP4B, PEX11A, GNAI1, KIFBP, BZW2, STAP2, SQOR, PPARG, PLCB3, CHMP6, CNPY3, PLSCR1, ZFP36, PFKL, CYTH1, CARMIL1, SOCS2, C2CD2, ADGRE5, MVP, CGRRF1, NANOS3,
CRYZ, RAP1GAP, SERPINE1, P4HA2, CCDC92, NR3C1, GPER1, SNAP25, DNAJB2, JADE2, MAPKAPK2, SPTAN1, CYCS, MINDY1, RSU1, FOSL1, GPATCH8, INPP1, HMOX1, CAB39, ATP11B, LPGAT1, SRC, STK10, RPP38,
MLLT11, CBR3, BMP4, RFNG, NFKB1, CXCL2, LSR, DUSP3, HIVEP2, SMTN, MST1R, SLC37A1, FBN1, ATP13A2, COL18A1, P4HTM, GLRX, BACE2, DYNLT3, PLEC, SLC75A1, IKZF1, STX4, PARP12, EPHB2,
TRPC4AP, RALB, MTERF3, GLT8D2, ACKR1, TXNRD1, ABHD4, ADRB2, HOXA4, INF2, PLS1, PROCR, EPN2, IFI35, CTSL, HDGFL3, JMJD1C, ANO10, BAD, OLFML2B, DACT1, ANKRD28, RSBN1, NPC1, DENND5A,
DMXL1, NOSIP, FNBP1L, EBF2, OAS3, MMP2, RBM7, SPOCK1, UGDH, THY1, MAPK3, POLD4, YIPF3, CLIP2, ANO1, MAST2, FBXO2, BNIP3L, TPRA1, SNX24, CPQ, LOC122526780, COL6A2, MYOF, MED15,
MGLL, RCBTB1, MX1, GOLGB1, PRKCD, PDE8A, CUL7, HLA-DRA, NFKB2, FLNB, SEMA3B, MATN2, STXBP3, CTTN, HSPG2, CD34, MYLK, SEC22B, MEX3C, HSD17B14, SQSTM1, NFKBIA, SPATA7, AGL, SEC22A,
TIAM1, ISLR, P2RX4, THSD7A, CCDC86, TOB2, ISG15, SLC16A2, CARD10, PTBP2, DYNC1I1, ID2, AHCYL1, PDE1A, TRAK2, KIFC3, NR1D2, VPS37B, ITGB5, AZIN2, AHR

Decreased expression (149):
ISOC1, LSM6, DNAJA3, TRIB3, CDC20, HSD17B11, PCNA, PSRC1, NUP85, ADI1, MELK, RPIA, TCTN1, CDK1, CCNA2, C5, UBE2C, PLEKHJ1, PPP2R3C, CEBPA, SUV39H1, SLC5A6, MYBL2, CCNB1, POLE2,
ZDHHC6, YKT6, POLR1A, POLR2I, THAP11, TLE1, TCERG1, BUB1B, AURKB, DPH2, TOPBP1, RPS5, NVL, F9, ALDH7A1, HAT1, PECR, TMEM97, CPSF4, YME1L1, SLC35F2, PLK1, GOLT1B, CDK4, SLC25A13,
STUB1, FDFT1, LAP3, TOP2A, HACD3, EXT1, POLR3K, MLEC, CHI3L1, CCNB2, HYOU1, LDHD, TM9SF3, LBR, DHX29, MAPK13, STMN1, FEN1, JMJD6, CHMP4B, COG2, MAT1A, PRDX5, ITFG1, SAA4,
RFC3, HMGA2, HPD, COL3A1, DSCC1, BIRC5, ORM2, B4GAT1, MCM10, CDC6, POMK, TRIP13, C8A, ATAD2, PSMG1, S100A8, DSG2, PLG, MYH10, ISG20L2, ADH1A, TBC1D31, HPX, BABAM1, PAM16,
DHRS7, RFC4, CTNND1, TTI1, ACAA1, KIF11, HMG20B, ITIH3, SPDL1, TIPIN, FGA, SPG21, FANCG, AMDHD2, TOMM6, C4BPA, VDAC1, HEATR1, ARID3A, HMGCR, SLC35B1, APOA1, MAD2L1, UXT, GINS1,
SMC4, DNM1L, TTC13, IARS2, SARS2, PSMD10, ASGR2, WDR18, MS4A3, FIRRM, COPS7A, SPTBN2, ALDH8A1, TMEM209, TLR4, TSEN2, BLMH, ZMIZ1, NCAPH, KHSRP, NCAPD2, PUM3, LAPTM4A, SLC34A2
